Organism: Homo sapiens
Source: Enrichr library LINCS L1000 Chem Pert
Set type: genes differentially expressed after treatment with a drug or compound
Resource: https://clue.io/

Up-regulated or higher (35):
ACKR3 ADH1B BASP1 CADM1 CAVIN1 CDC50B CEACAM5 COL11A1 DMD FOLR1 FOS FOXO1 GATA6 GRN JAG1 KLF9 KRT19 LAMA4 LGR4 LXN MARCKS MMD NR1H2 PDCD4 POU2AF1
PRSS23 RAPGEF2 SLC26A2 SORBS2 SPEN SPOCK1 THBS1 TIMP3 TMEM255A TXNIP

Down-regulated or lower (31):
ALCAM ANP32E BBOX1 BNIP3 CCND2 CRYAB DPYSL2 FCER1A GARRE1 GATM GPI HERC5 HLA-DQA1 HMGCS1 HOPX HOXC10 HPRT1 LDHB MAPKAPK3 MLLT11 MYBPC1 NTRK2 PAICS PLAGL1 PTGDS
S100A2 SLC39A8 SLC4A4 SLC7A11 TACSTD2 TMEM176B

Set: LJP008 PC3 24H-GSK-1059615-0.04
